# Bulk U2Os Small Molecules GSE120222 2

Organism: Homo sapiens
Source: Enrichr library RNAseq Automatic GEO Signatures Human
Set type: genes differentially expressed between conditions of a GEO RNA-seq study

Up-regulated or higher (250):
ZNF274, ZSWIM6, SNAI1, EXOC8, RP11-10O17.1, ATXN7, JUNB, IL16, KLF10, SRSF6, SORBS1, ABL2, ERN1, GPATCH8, RBM34, GRIP1, PYCARD, CXCL8, CA2, SLC4A1AP, PIM3, YTHDF2, IRAK2, IL23A, RASSF1,
NR4A1, AP3B2, IL11, PDLIM5, DAGLB, EGR1, GABARAPL1, SCRT1, ZNF622, CSRNP1, ARRDC4, EPHX2, PMAIP1, ZNF394, LSR, SERTAD1, PER2, SLC30A1, BNIP1, NFKBIE, CBLL1, LPIN1, DUSP10, ZSWIM3, NR1D1,
GADD45A, ZNF80, DNAJC1, RNF114, ZFYVE27, GCC1, PSPC1, WNT9A, NOCT, ARID3B, ADAMTS17, NEFH, CHRM5, OFCC1, ZNF222, AKR1B15, PDE12, CHMP1B, MCPH1, TRPV2, TMEM200B, STX18, NXF1, NPC1, RP9,
ANKLE2, UBC, CYLD, ULBP2, RNF34, DCP1A, DNAJC6, GCNA, CCDC174, SH2D4B, PLA2G4C, EIF2B2, DUSP2, KIAA2012, OSER1, ZSCAN21, LGALS8, ENAM, NID1, RAET1L, TXNIP, RYR2, BIRC3, IL1A, B3GALNT2,
ZKSCAN1, ZFP36, CHRM3, CYP1A1, SLC7A6OS, EAF1, GPR137B, DLL1, SUPT7L, TDRP, LNX2, GOSR1, RELB, ZNF438, ZSWIM4, PRKAB1, ABCB1, TSG101, TRA2B, CWC25, KIAA0753, ORC6, BRD9, SAP30BP, COL19A1,
NUMB, NEK9, DNAH3, RABGEF1, KCTD5, RBM5, SMURF1, BCL10, ZBED8L, NFX1, JMJD6, CPEB4, ANO2, RBM4, RBM15, PMEL, PLK3, RYBP, ATP6V0A2, CSRP2, VAV1, ZNF655, TRAF1, PITHD1, BUD13,
PARD6B, DELE1, KDM5B, SDE2, HDAC9, ABI1, MCL1, CCR4, TBP, BRAP, SNIP1, PPP1R15B, RNF19B, TNFRSF9, ALAS1, C9orf85, ZNF408, MAP3K14, ZFAND2A, CAAP1, TXNL4B, TRPV3, SCAF4, GRHL1, CTTNBP2NL,
TNFAIP3, ALKBH1, ZNF16, GADD45B, ZNF3, PDCD7, CDK7, SMOX, TTC31, DUSP1, TRA2A, SPTY2D1, NFKBIA, STPG4, LTO1, PELI2, NSUN4, CHTOP, MYO1E, MAFF, RPRD1B, GSTM2, FAM161B, GMEB1, NFKB2,
CDKN2AIP, ZNF317, H3-3B, NFKB1, THAP1, XPC, PPP1R15A, KCNN2, CRISPLD2, IRGM, FARP2, IER2, ZNF697, PDPK1, ZKSCAN2, THAP10, RP11-308D16.2, FOSB, HIVEP2, DUSP11, KHDRBS3, ZNF160, DPY19L2P2, RTL5, TERF2IP,
ZNF550, GCH1, ZNF649, KDM6B, PHLDA2, CIRBP, CRTAC1, ZNF674, ZNF473, CALN1, CREB5, ALOXE3, ZNF267, RFPL4A, RAPH1, CHGA, N4BP3, IL15, BMP2, FAM90A12, ARC, FOS, SPECC1, PTPRH, CNOT4

Down-regulated or lower (250):
ABCC5, ABHD15, ADAMTS12, ADGRD1, ADORA1, AGAP1, ALDH5A1, ALKBH5, AMIGO1, ANGPTL2, ANKRD9, ANP32A, APOL6, AR, ARHGAP35, ASIC1, ATP2B4, ATP6V1E2, ATP8B2, B4GALNT1, B4GAT1, BACE2, BCL2L1, BMP4, BRD3OS,
BRI3BP, BTN3A2, C1QTNF2, C1QTNF6, CA12, CACNG7, CBX2, CCDC80, CCN3, CCNE1, CCNJL, CERK, CHST6, CMBL, CNPY4, COL11A1, COL6A3, COLGALT1, CYB5R5, DAG1, DCBLD1, DGKG, DNAJC22, DPYSL2, DTX1,
DUSP18, EDA, EEF2K, EHBP1L1, ENG, ENTREP3, EPDR1, EPHB4, EPHB6, ETV6, EXD2, EXTL3, F2R, FAABTP, FAM20B, FAM217B, FAM78A, FBLN5, FKBP9, FOXM1, FOXN3, FSTL1, GALNT6, GAS2L1, GLG1,
GLI2, GM2A, GNAL, GNAZ, GNG11, GOLIM4, GPAT4, GPC4, GPR161, GPR173, GPR27, GPT2, GPX8, GYG2, HCFC1, HKDC1, HOXB13, HSPA12B, HUNK, ICMT, IGFBP4, IGSF3, ITPKB, JADE2, JAM3,
JCAD, JDP2, JMJD8, KAT2A, KCNA2, KCNH3, KIF21B, KIRREL3, LAMA1, LGALS3BP, LMNB1, LNP1, LOXL1, LPCAT1, LPCAT4, LRFN1, LRFN3, LRP8, LRRC3, LRRC45, LZTS1, MAGEH1, MAGI1, MANEAL, MAP1A,
MARCHF8, MARVELD1, MESD, MGAT5, MIR1915HG, MMP14, MN1, MPRIP, MRPL34, MSL1, MTCL2, MYORG, NDST1, NEURL1B, NFE2L1, NFIA, NLGN2, NLGN4X, NOD1, NREP, NYNRIN, P4HA2, PAK3, PAQR4, PARD6G,
PCDHB12, PCDHB14, PCDHB16, PCDHB2, PCDHB5, PCDHB8, PCDHGC3, PDIA4, PDPN, PDZD2, PIK3AP1, PIP4K2B, PLCXD1, PLOD1, PNMA2, PODXL, PODXL2, POLR3H, PPARGC1B, PPIC, PRKX, PSAT1, PSPH, PTGFRN, PTPRJ,
RAB5B, RALBP1, RASL10B, RCAN3, RETREG2, RIMS3, RIN2, RNF213, RNF26, RNFT2, RP1-152L7.5, SCD, SDC1, SERPINH1, SFRP1, SH3KBP1, SH3PXD2B, SHROOM3, SKP2, SLC16A2, SLC25A23, SLC6A9, SNN, SNPH, SNX21,
SNX33, SORL1, SOX12, SPARC, SPRING1, SPSB4, ST3GAL2, STBD1, SV2A, SYT17, SYT2, TBC1D14, TBC1D16, TBC1D2B, TBL1X, TCF19, TENM2, THRA, TIMP2, TMEM109, TMEM37, TMTC4, TOR3A, TPST2, TPTEP1,
TRAK1, TRERF1, TRIB2, TRIL, TRIM2, TRIM69, TSPAN14, TUB, TUBB, TXNDC15, UBE2L6, VANGL1, VASH1, VPS26B, VSIG10, WASF3, WNT10B, XYLT2, ZBED3, ZC3HAV1, ZDHHC7, ZDHHC8, ZFP64, ZNF488, ZNF618

Study: GSE120222
